Set: BRD-K33379087_tivantinib_HT29_24_h_3.33_um
Species: Homo sapiens
Database: Harmonizome dataset LINCS L1000 CMAP Signatures of Differentially Expressed Genes for Small Molecules
Set type: small molecule perturbation
Association: gene-small molecule associations by differential expression of gene following small molecule perturbation
Measurement: gene expression by L1000 assay

Increased expression (71):
1060P11.3, ABCC4, ADIRF, AHI1, AKR1C1, AKR1C2, ANPEP, APOD, AURKA, BASP1, BCAT1, CAV1, CHI3L1, CHST2, CITED2, CLPX, CP, CRIM1, CRISPLD2, CXCL8, CYP1A1, CYP1B1, DDX3Y, DHCR24, DLC1,
DNAJC6, FOSL1, FST, FUT8, HERPUD1, HLA-DQA1, HP, HSD11B1, ID1, IDO1, INPP5F, IRS1, KCNK1, KIF14, KIF20A, KLK10, KLK11, KRT18, KYNU, LTF, MCUB, MPP1, MT1E, MT1F, MT1M,
NELL2, NTS, PAN2, PDZD8, PODXL, RAB31, RARRES1, RPS4Y1, RPS6KA2, S100A12, SERPINB1, SLC39A8, SNX10, SYNJ2, TENT5A, TPBG, TRIB2, UROD, USP22, VDAC1, VSNL1

Decreased expression (64):
ADGRE5, ANK3, ATP1B1, CD24, CDK1, CEACAM1, CRABP1, CRIP1, CTSZ, CXCL10, DCN, DNAJB1, DNAJB9, DTL, DUSP11, DUSP6, EEF1A2, F12, FIS1, GATM, GINS1, GNAS, GPX3, HBB, HES1,
HILPDA, HPGD, HSPA1A, IFI44L, IGF2BP3, ISG20, KRT19, MELK, MSH6, MTHFD2, MXI1, NET1, NFKBIA, NUSAP1, PCLAF, PEG10, PRKCD, PSPH, RAB2A, RGS2, RNMT, RRM2, SH3YL1, SOX4, TM4SF1,
TMEM176A, TMEM176B, TNS3, TOMM70, TOP2A, TPD52, TRIB1, UBE2A, UBE2C, UCP2, VCAM1, VIM, WEE1, XIST
